Set: Dehydration C0011175 rat GSE3110 sample 443
Species: Rattus norvegicus
Database: Enrichr library Disease Perturbations from GEO
Study: GSE3110
Set type: genes differentially expressed in disease samples or models against controls
Resource: http://www.ncbi.nlm.nih.gov/geo/

Up-regulated or higher (337):
Aars1, Acat2, Acot7, Acot9, Akr1a1, Aldoa, Aldoc, Alk, Anxa5, Ap1m1, Ap1s2, Ap2m1, Arhgdia, Arhgdib, Arhgdig, Arl8a, Armcx2, Arpc3, Arpc5, Asns, Atf4, Atp1b1, Atp5f1d, Atp5f1e, Atp5mc1,
Atp5mc3, Atp6ap1l, Atp6v0a1, Atp6v0b, Atp6v0c, Atp6v0d1, Atp6v0e2, Atp6v1b2, Atp6v1c1, Atp6v1f, Atraid, Auh, Avp, Bcat1, Bex1, Bex3, Brsk1, Bscl2, Btbd3, Calb2, Calm1, Calr, Cand1, Caprin2, Cbarp,
Cd151, Cd164, Cd63, Cdh13, Cdipt, Cebpb, Cend1, Cfl1, Chac1, Chchd6, Chpf, Cited2, Cldnd1, Clic1, Clptm1l, Cltc, Cmas, Cope, Cops9, Cox5a, Cox5b, Cox6a1, Cpne7, Creb3l1, Crh,
Crlf2, Cstb, Ctsd, Ctsf, Ctsl, Cul3, Cyb561, Dad1, Dbi, Dclk1, Dctn3, Ddah1, Disp2, Dpys, Dusp3, Dync1h1, Dynll1, Dynlrb1, Eef1e1, Eif1, Eif3c, Eif4g2, Eif5a, Eif6, Elob,
Emc7, Eno1, Ercc1, Erp29, F2r, Fabp3, Fabp5, Fam174a, Fdps, Fh, Fkbp1a, Fos, Fth1, G6pd, Gabra1, Gapdh, Gars1, Gde1, Glrx3, Gnas, Gng3, Gpr158, Gsto1, Hcfc1r1, Hint1,
Hras, Hsd17b12, Hspa5, Hspa8, Hspe1, Htra1, Inpp4a, Insig1, Klhl13, Ldha, LOC683751, Cox6b1, Ly6h, Maged1, Mageh1, Mal, Manf, Map1lc3a, Mapt, Mboat7, Arxes1, Micos10, Minpp1, Mlf2, Mllt11,
Mmd, Morf4l2, Mrfap1, Mrpl41, Mrps26, Mrps7, Msn, mt-Cytb, Myl6, Naa20, Ndn, Ndrg2, Ndufa12, Ndufa3, Ndufb11, Ndufb6, Ndufb9, Ndufc2, Ndufv3, Nedd8, Nipsnap3b, Nme1, Nme2, Nomo1, Nop10,
Npdc1, Nptn, Nptxr, Nrsn1, Nucb1, Oacyl, Opn3, Ostc, Oxr1, Oxt, P4htm, Pak3, Pam, Pam16, Pcbp1, Pcdh8, Pcp4, Pcyt2, Pdcd6, Pdia6, Pdlim7, Pdyn, Pebp1, Pelo, Pfdn4,
Pfn1, Pgam1, Pigx, Pip4k2a, Pitpna, Plbd2, Plekhb2, Plod3, Pomp, Ppa1, Ppp1ca, Ppp2cb, Praf2, Prdx2, Prdx5, Prkar1b, Prkcsh, Prmt2, Prnp, Procr, Prr13, Prune2, Psma6, Psmb3, Psmb6,
Psmc2, Psmd10, Psmd6, Ptp4a1, Ptprn, Rab11a, Rab28, Ran, Rasd1, Reep1, Reep2, Reep5, Rell2, Rexo2, Trappc14, Bmerb1, Rab5if, Adissp, Rnf138l1, Smim26, Rpl38, Rpn1, Rpn2, Rraga, Rtn1,
Saraf, Sars1, Scg2, Scg3, Sec61a2, Sec61b, Selenok, Selenom, Sgk1, Sh3bgrl3, Skic8, Slc17a6, Slc1a4, Slc20a1, Slc25a22, Slc25a3, Slc25a5, Slc3a2, Slc45a1, Slc6a17, Slc7a14, Slc7a3, Slc7a5, Smim14, Snap25,
Sparc, Spcs1, Spock2, Sqle, Ssr4, Stard3nl, Stmn3, Stub1, Syp, Syt5, Taf10, Taldo1, Tcp1, Tcta, Th, Thoc7, Timm13, Timm8b, Tm2d3, Tmbim4, Tmed10, Tmem130, Tmem163, Tmem178a, Tmem248,
Tmem35a, Tmem41b, Tmem59, Tmsb15b2, Tmx1, Tmx4, Tnfaip6, Tomm20, Tpd52l1, Tppp3, Trappc1, Trappc2l, Tspan5, Tuba1c, Tubb2a, Tubb2b, Tubb3, Tubb4a, Txn1, Uba1, Ubb, Uchl1, Uqcrb, Uqcrc1, Uqcrq,
Usp14, Usp5, Vapa, Vdac3, Vgf, Wdr1, Yars1, Ywhab, Ywhag, Ywhaz, Giot1, Zwint

Down-regulated or lower (263):
Abhd3 Acbd5 Add3 Agt Ahnak Alcam Aldh1a2 Aldh1l1 Amd1 Ampd3 Ankrd10 Aqp4 Atp1a2 Atp1b2 Bcas1 Bhlhe41 Cartpt Ccnd2 Cd302 Cdkn1c Cetn3 Cfh Chgb Cic Ckb
Clu Cmbl Coch Col1a2 Col3a1 Col8a2 Colec12 Crabp2 Cst3 Ctsb Ctsh Cyb5a Dcn Ddx5 Dnajc27 Dynlt2b Ednrb Eef1a1 Eef1g Eif3e Eif3f Eif3m Eif4a2 Eif4b Fads1
Fat1 Fau Fcer1g Fgfbp3 Fkbp9 Fmod Fn1 Fus Gal Gja1 Gjb2 Gjb6 Glud1 Gpm6a Gprc5b Gpx1 Gria2 Gsta1 Gstm1 Gstm5 H2az1 H3f3b Hap1 HBA1 Hbb-b1
Hibadh Hmgcs1 Hmgn1 Hmgn2 Hnrnpa0 Hnrnpr Hsbp1 Hsp90ab1 Id3 Ids Ifi27 Ifitm2 Igf2 Igfbp2 Iscu Itih3 Itm2b Itm2c Laptm4a Laptm4b Lcat Lgals1 Hbbl1 Eef1a1l2 LOC100362049
LOC100910406 LOC100910573 Zfas1 LOC100912093 LOC100912727 LOC100912996 Hba-a3 Micos13 Rpl37a-ps12 Hbb-bt Unc80 Arln Lum Lyz2 Matr3 Mlc1 Mmd2 mt-Nd3 Myl9 Naca Ncoa4 Ndrg4 Ndufa1 Ndufb4 Nefm
Net1 Nnat Nnt Ntsr2 Ogn Nupr1 Pcmtd2 Pdpn Pdxp Pfdn5 Pgpep1 Phactr1 Phyh Plac8 Plcl1 Plpp3 Pmch Pnma8b Ppp1r1a Ppp3ca Psap Ptgds Ptma Ptn Ptprz1
Pygb Rab3b Ramp1 Rarres2 Rbp4 C19h1orf198 Rgs4 Rpl10 Rpl11 Rpl12 Rpl13a Rpl14 Rpl15 Rpl17 Rpl18 Rpl21 Rpl24 Rpl26 Rpl27 Rpl27a Rpl29 Rpl3 Rpl30 Rpl31 Rpl32
Rpl34 Rpl35 Rpl36a Rpl37 Rpl4 Rpl5 Rpl6 Rpl7 Rpl7a Rpl8 Rplp0 Rplp1 Rps10 Rps12 Rps14 Rps15 Rps15a Rps16 Rps17 Rps18 Rps19 Rps2 Rps20 Rps23 Rps24
Rps25 Rps26 Rps27 Rps27a Rps3 Rps3a Rps4x Rps5 Rps6 Rps7 Rps8 Rps9 Rpsa S100a16 S100b Scd Scg5 Septin4 Serinc1 Serpine2 Serping1 Skp1 Slc13a3 Slc13a4 Slc22a17
Slc25a4 Slc6a1 Slc6a20a Slc7a11 Sned1 Snhg11 Spon1 Srgn Srp14 Srrm2 Srsf5 Stmn1 Sypl1 Tagln Tceal1 Timp3 Tma7 Tmem176a Tmem176b Tmsb4x Tpi1 Tppp Tsc22d1 Tspan3 Tspan7
Ttr Txnip Uba3 Ubc Upf3b Uqcr11 Vim Vtn Vwf Wdr6 Yjefn3 Zeb1 Zfp36l1
